# TXNDC15

Organism: Homo sapiens
Source: CM4AI KOLF21J CRISPRi Gene Perturbation Atlas, Harmonizome

Up-regulated genes (214):
IL18R1, CCDC73, RPL9, SLC39A5, HORMAD1, SPRY1, LOC112694756, BSX, OSTC, TEAD4, HMGXB4, LIN7A, HSPG2, CD1C, ACTA1, ADGRE3, NPFF, FAM8A1, FAM135B, ERFL, RORB, SMLR1, COXFA4L2, OC90, CPSF4L,
PRSS57, UBE2NL, ALDH1L1, UBA7, SPACA7, BMP5, PABPC1L2A, GATA1, SPINK6, FRG2C, ALB, NR0B1, GRAP2, CLEC4D, TRPM5, TMEM229A, APOB, KASH5, HEYL, PF4V1, UBE3B, TM2D2, TMEM35B, MAP9, KIFC2,
NYX, HINT1, SLC9A3, CYP2A6, EPX, PGR, MROH6, CCDC3, TACR2, BOK, DPEP2, CCR3, COXFA4, RSAD2, IFNK, TEX52, MAD2L2, PNMA6F, ATP6V1B1, SLC35F3, RGPD6, C15orf61, TUFM, VTCN1, HIGD1C,
MAL, CST1, EPHB3, DBX2, PLPP4, F2RL2, PHC3, RBM20, TAS1R3, BUB1B, B3GNT8, S100Z, CLEC14A, AVPR1A, TNFRSF6B, ERICH4, TFPI, LGALS2, TBC1D28, TCEAL8, ENPP2, OR2B6, FIMP1, BTBD16, C20orf202,
IL17REL, CMPK2, GDNF, GATA2, RAB27B, DRC7, STX11, KCNK4, C10orf105, SPMIP11, MDFIC2, CIMAP1C, MXD3, C1QTNF9, GSTT2, PSMD4, LRTM2, GON7, MPLKIP, MLEC, FGD2, AIPL1, ISLR2, KLF4, SLC22A24,
TXLNB, ISL1, FAM209A, FAIM2, MAGED2, RPL30, WDR87, CTSE, GOLGA6L1, SLC17A1, LRRC15, PCDHB14, CETP, LRRD1, ADGRF1, IL17D, CKB, CREB3L3, SMIM5, HLA-DQB1, YIPF6, SHOX2, PXT1, HBA2, SPCS2,
TSGA13, A3GALT2, ARHGAP20, BLNK, ALDH3A1, HCRT, OR2H1, NDRG4, ZNF436, CLEC2A, COL22A1, RHAG, TEX53, YY2, IRX1, CCKBR, EFCC1, USP32, HSF4, DUSP13B, LAMTOR1, PGA5, P2RY12, TXNL4A, DND1,
CDC42EP5, POMC, ZNF487, RAD23A, EXOC1L, GPC2, C7, ECRG4, PKHD1L1, MSANTD2, COLEC11, PAFAH1B2, HBZ, LMOD1, GRAPL, DMBX1, TAFA3, SPATA16, MRPS6, C1QTNF1, SLC2A5, CPLX3, KIF12, C9orf57, TBC1D3L,
MARCHF10, IL4R, CSF3R, MLIP, ANKRD62, RPP38, PDE4B, OR4D9, PRICKLE4, RFPL3, KCNE1, SRI, SLC17A3, ADAT3
